Set: Anastrozole_HepG2/C3A
Species: Homo sapiens
Database: Harmonizome dataset Tahoe Therapeutics Tahoe 100M Perturbation Atlas
Description: Anastrozole perturbation in HepG2/C3A cell line (Tahoe Therapeutics)
Set type: drug perturbation
Association: gene-drug perturbation associations by differential expression of gene following drug perturbation
Measurement: gene expression by RNA-seq

Increased expression (100):
DSPP, AKAP12, SAMD4A, SERPINA1, SVIL, DCBLD2, IGFBP1, ITGA2, SPTBN1, HIVEP2, MYH9, PLCB1, ERRFI1, FAM107B, PDLIM5, ASPH, DST, PLOD2, FAT1, FN1, FOXP1, SLC38A2, KYNU, HSP90AB1, EXT1,
ITGB1, GBE1, RPL3, LPP, GRB10, BNIP3, ITGAV, ATXN1, FRMD5, ZBTB20, MACF1, NFE2L1, TRIO, PAWR, NEDD9, ANKRD1, CRIM1, TIMP1, ENO1, APLP2, CCL20, EEF2, DSCAM, LOC112694756, CSGALNACT2,
BCL2L1, UBR4, DIAPH1, TNS1, DOCK4, ASAP2, GCLC, C3, PLEC, PPP1R15A, SRRM2, ACSL5, KRT23, TCIM, SYNE1, EEF1A1, ABTB2, CANX, USP47, SPATS2L, PPARD, CRY1, MYO5B, MBNL2, FLNB,
BNIP3L, LMO7, RAD51B, PALLD, BRD2, PKM, KRT8, CLIC4, RASA2, JMJD1C, TGFBR2, STAT1, HDAC4, MYO1E, PEG3, ACTG1, ERN1, MBNL1, AKAP13, OPTN, MCL1, RAB3B, HSPD1, LIMS1, TPM1

Decreased expression (100):
SERPINE1 TPT1 IGF2 APOA2 GPC3 RPS24 ACSL4 EML4 TM4SF1 RPL11 RPL35A SERPINA3 GAPDH CP FTL RPS6 ROBO1 TFPI FNDC3B VPS54 APOB RPLP1 RPS8 RPLP2 APOE
RPS23 RPL34 RPS19 RPL31 RERE RPL9 RPS29 RPS27A TRIM26 SCD CAMK2N1 AMBP GNAS GDF15 RPS13 RPS21 HSP90AA1 RPL12 FBF1 P4HA1 GNAQ SLC6A14 PTPRM RPLP0 ACSL3
APOC1 PTMA RPL38 ZMYND8 RBM25 PERP RPS25 RPL27A TMEM123 UBE2D2 TNFSF14 PLA2G2A RPL28 BMPR2 RPS16 RBM39 ELL2 MAP3K2 A2M EGR1 SBF2 PTBP3 NPR2 RPL37A TMEM51
IER3 RPS14 LYZ ABCA5 ARID3A ISG15 RPL26 GCC2 STAU1 APOA1 DOK6 RPL32 TMSB10 RNF149 USP3 RPL36 H3-3B ARID4B RPL19 RPL36A DHRS3 ANGPTL8 ABCA1 RAPGEF5 IRF2BP2
